Organism: Homo sapiens
Source: Harmonizome dataset NIBR DRUG-seq U2OS MoA Box Gene Expression Profiles
Set type: drug perturbation
Association: gene-drug perturbation associations by differential expression of gene following drug perturbation
Measurement: gene expression by RNA-seq

Increased expression (914):
TIMP1 SLC3A2 UPP1 VGF EIF1 TRIB3 MT2A IER3 HRNR ATF4 CD63 DDIT4 HRH3 SLC20A1 IER2 CXCL8 CDPF1 TNF NR4A2 LCE1C TM4SF1 RPL19 RPL13A EFHD2 NFKBIE
MCL1 ANO9 PIM3 LTB CD59 CHRNA9 MAP2K3 SF1 RACK1 CEBPB PDLIM4 GDF15 AVPI1 CCL20 SH2D2A SHC1 MTHFD2 GCNA IL1A RPL26 AEN MUC2 RHBDD2 NDRG1 FTH1
LBHD1 HERPUD1 DUSP2 CXCL3 RNASEH2A RPL4 UBALD2 TMSB10 CSNK1E PTTG1 AADAC SDC4 HLA-B TUBA1C MAFF BUD31 SYT4 RELB ARL9 TPT1 SMAGP NFKBIA YBX3 EFNA1 EGR4
BCL2A1 PHLDA2 PFDN2 ARFGAP1 GNG11 IL32 TMEM216 SLC1A5 PPP1R15A NUPR1 HHATL NR4A1 RPL3 CSRNP1 DDIT3 NR4A3 SERTAD1 CDC20 G0S2 AIG1 HLA-E IFI35 PLXNA2 GLRX EIF5
EMC9 ITGA2 BAG1 NFKB2 RPS13 PAEP IL27 TSPYL2 RPS4X EIF2B2 PDE4B SLC16A14 XBP1 ETV5 KIFC3 NFKB1 SLC38A1 NOP10 ANKRD11 CORO2B RPL38 RPS24 ARC RPS6 MAP1LC3B
CSF2 CSNK1D TMBIM6 NQO1 SLC25A6 RSL24D1 PER1 RPL36AL GSTO1 B2M ISG20 RPS27A ODF2 SRRT TNFRSF12A AUP1 ZFAND3 SQSTM1 COX19 CYSTM1 KXD1 ETV4 SLC7A11 RPL35A RPL9
PFN1 LAMB3 CTSB OVGP1 MUC12 IL11 SESN2 CCNB1 NR1D1 EREG OLFM1 ESM1 EMC3 TXNL4B DDX56 CHTOP PTGS2 RPL32 COA4 LOC102724023 PPY AREG SELENOS EFCAB12 TNFAIP3
INSL4 FOSB PHGDH HLA-A RNF145 GRAMD1B PRDM1 HNRNPF WASF2 PIMREG CCL2 MED10 EGR1 HNRNPH1 MYL12A GOLT1A PDE10A KISS1 LSMEM1 TSC22D3 PHC2 RPL29 NTRK1 OGT RPS20
RPLP2 OLAH ERVK3-1 TIMM44 IL4I1 MYCT1 DUSP5 CCN2 NPRL3 CD44 RNASE1 HSPA9 NBDY EID3 CSTA EIF3D TRAF1 TMEM198 RPL27 USP36 LEAP2 SERPINA1 RPL31 KHDRBS3 MYO19
LRRFIP1 RPL23 RPL22 EPHA2 ARHGAP25 MAD2L1BP RBM4 RNF114 JMJD6 FRMD8 PNO1 RPL12 BUB3 TREM2 PLEK2 ARHGEF2 FGF8 SCAF1 RPL5 KRTDAP DCAF7 CDKN3 SAA2 ZYX FOSL1
RPS8 CNIH4 IRF1 MRPL51 GADD45A KDM7A DGUOK PSMD7 TNFAIP2 RPL15 ARMC10 SMOX DERL1 RBM42 DHRS3 SCAMP3 NT5C C11orf91 C6orf58 MID1IP1 TRIB1 ZNF697 CKS2 MANBAL MSX1
FOS BIRC3 PPP1R18 CCNB1IP1 ZNF418 BRD2 PTP4A2 NOP16 TNIP1 SOD2 PLK3 TNFRSF10B TEX10 GPX1 PCNP MRPS17 ATP5IF1 C8orf33 RPL27A RAB5IF TXLNA SCG5 ITPRIP PCK2 RPL7
SEC14L2 UNC13A TIMM9 GUCA1B POLR1D TOMM20 GFPT2 SLC7A5 RNASE7 PRKAB1 SPRY2 LTAP1 CEP95 EMC6 LSR VEGFA ZNF593 STX1A SMOC1 ZNF622 TOLLIP EEF1B2 WDR45B IRAK2 ARL8B
HLA-C ZNF410 CTNNA1 ABCG1 BTG1 LSM5 KLF10 TAF1D SLC25A22 SERPINE2 SAT2 ATP6V1G1 SHMT2 S100A11 CHAC1 CSKMT RSRC2 SIRT7 ZC3H12A SLC25A21 HAX1 ANTXR2 RPS23 BCL3 MED8
WIPF2 CCND2 TXNRD1 YRDC PDRG1 LUC7L KIAA1191 UBAP1 LTBR ATG12 DNMBP ERCC1 YWHAB RSL1D1 TMED3 DCP1A TRPV3 EIF4EBP1 SERPINB8 SARNP BTN3A3 NUDT4 SLC25A38 RPL10A POLDIP3
HSP90AA1 NFKBIB BEST1 ASNS TMEM158 NEURL3 YY1AP1 PDCD11 ATG101 TJAP1 RASSF1 NOP2 IP6K2 HUS1B PUF60 PYURF SPNS1 COX6A1 PRKAR1A EIF3H LIF C11orf98 NFKBIZ CIAO2B C1orf216
OSER1 TRMU RABEPK RNPS1 RPL37 NAT16 NAB2 CACNA2D4 UNC119 RPS21 N4BP3 JAGN1 CRIM1 RPS3A MRPL58 DEAF1 GPT2 BCAP31 SHLD3 PTX3 KIF2C CREB5 CHMP1B XAGE5 POLG2
SAP18 TMEM86B AKR1A1 PIK3IP1 NLRP3 OCIAD1 RGS2 PSEN1 IL6 PTGS1 PRPF3 TMEM225B NUMB NDUFA12 DCLK1 PIGH TSC22D1 TENT5C CGGBP1 DDX5 SYPL1 AIMP2 LRRC37B SOWAHC BHLHE40
MAP1LC3B2 EML2 TAF13 PPP1R35 CLDN1 CDO1 KCTD5 MRPL32 EIF5A2 MYL12B SMURF1 BCL10 DDX10 TXNIP AFTPH CNTF REEP4 KPNA4 LHX3 TAF9 SPHK1 SOX8 SLC39A14 MOK LPXN
BZW1 CNIH1 RPL39L NACA STK17A SLC2A3 LETMD1 TFE3 GTF2A2 DDX39A SPRR2D UBE2D3 PHLDA1 RRN3 PSMB4 CCNG1 EBNA1BP2 ALOXE3 HSPA8 CCT5 TRIM9 OSBP2 TXNDC17 CMTM6 C8orf76
CASP4 SNX11 EIF1B LYPLA2 TTLL3 NAT9 FXR2 PSMA5 SPRED2 PI4K2A UQCRFS1 TMX2 CLK3 JOSD1 PEA15 UBE2L3 PLAUR BTN2A1 KMT5A EI24 MMADHC LIMCH1 HDIP1 MRPL44 TIFA
COX17 FOXO1 CDYL2 FN1 PRPF4 ZFYVE27 LSM1 TFIP11 PMAIP1 NOL7 ORC6 ASB1 FBXO32 CCDC17 RIMKLB SYN1 INO80E NIFK COX4I1 DNTTIP2 DDX42 TXNL1 PINLYP POMP MOGAT1
PPIF MEN1 CLEC1B BORCS7 GPN1 ARRDC2 CGRRF1 UFD1 COLQ DSCAM ATP6V0B ARRDC4 ATIC C14orf119 OSMR CNBP COMMD6 KLF2 PITPNC1 TOR1B PLEKHB2 CIART GNL3 COX7A2L CAMKV
HBEGF IMP4 ARF4 NGFR RBM22 AAR2 FUBP1 HPCAL1 BICRA TNFAIP8L2-SCNM1 AK8 GPATCH4 RNF4 MTRF1L PTCHD4 CERS6 NBEAL1 PAFAH1B2 SARM1 DHX34 YKT6 ARG2 RPS16 CERS2 UROD
MT1H NLGN3 PRH1 PSPH FIP1L1 YWHAZ RSRP1 NGDN MKNK2 ZNF773 DDX39B TAX1BP1 MRPL15 MROH6 NNMT RLIM RPL35 SYP PYCR1 MAGEA1 MRPL47 PLIN2 RPL17-C18orf32 TOMM34 DUSP12
DHRS7 SURF4 INO80C AEBP2 PRR13 TAF1C SLC25A5 GDNF MCTP1 PER2 FAU TNFRSF1A TAF2 TLNRD1 DPM1 KCNH8 POLR3D ZFAND2A MBD1 SMIM26 TOX4 DCAF4L1 NDUFS4 PCMT1 SRF
A2M SH2B3 SLC35F2 GABARAPL2 NBPF15 TMED2 CHERP ZSWIM8 SAR1A PRDX4 RAB43 CREM MAP3K14 KCNG1 MIDN PPAN-P2RY11 UTP25 IMPA1 POLR2G ZNF419 ZNF875 PITHD1 DCUN1D5 RPL7A NFIL3
ARID4B SNRNP27 GTPBP2 CREBRF EMP1 BMP6 ACTA2 MRPS23 ZNF598 CRK GRINA SF3A1 PLEKHM1 CTSS PSME2 PLPP5 SF3B6 ZFP36 RBM19 VSIG2 TMOD1 TGFA PTPRK NCBP2 STK40
INPP1 HMCES CCDC81 MTMR14 RPL14 AZIN2 C20orf204 CDK7 ZBTB17 EEF1A1 PTF1A XAGE1A ELF3 WNK4 VASP ZNF641 CYP2R1 TMEM167B PEX39 RBM14-RBM4 SLC35G2 ATP2C1 TPBG LETM2 UBE2Q1
UBE2C KBTBD2 MAFK OGA NOB1 MED19 RAD54L2 ARHGEF18 EDA2R F11R NOP58 TP53RK PGAP1 BMP2 RPL6 TRIM11 DCDC2C ZNF581 KANK3 DHX33 SLC16A1 SLC35C1 OTUB1 TBX3 MTAP
ATP5F1B TMEM81 UBE2V1 ADM2 EIF3G CNOT12 MRFAP1 CPSF7 LEPROTL1 STX16 NDEL1 LRATD2 TSLIG2 SRP19 TATDN1 MMP10 ARL14EP CCDC174 PITPNB MAGEA3 MTSS1 ARHGAP30 VMO1 RANGRF RP9
ZPR1 LENG8 BECN1 FMNL1 MRPL10 IFNGR2 ACOX2 RABGGTB TRMT112 MED31 RCHY1 MAX CSF2RA WDR73 BTG3 RAB39B SLC35B1 NELFA COX5A MPP3 RCN1 NFE2L2 BFAR TAF7 ZNF512
BRF2 MRPL9 ANKRD13D TBX19 POLR2K DUT-AS1 NIP7 ZFAND6 ARPC5L MRPS18C EMC7 PLGLB2 CBARP DPH3 PABPC1L NAPRT PTBP1 RASGRF1 TMEM11 CYP2S1 TTL IGFBP5 WHAMM TRIM38 TOMM5
TLE3 RRP9 ADRM1 MRPL13 POLR3C PPP3CA NECTIN2 CDK2 LGALS7B BIN3 TMEM255B NXF1 NDUFAF2 HMGXB3 CTTNBP2NL CEBPG SNAPC2 PTTG1IP AGO2 CDC42EP2 PLEC SREK1IP1 QKI ATP6V0E1 MYLIP
RPL36A-HNRNPH2 RGS3 TFPT CNST COL22A1 CCNL1 POLR2C ATG3 SEC16A CBLL1 PLEKHO2 STK35 CD55 OSCAR NAIF1 ASPH CFLAR PLEKHA3 SAP30BP ZNF614 PSMG1 RNF19B TATDN2 NPIPA2 RNF10
NUP98 ZNF496 TRMT61A NUFIP2 PPIH HSPA14 CLDND1 DNHD1 SLC25A25 ZNF275 YME1L1 HCFC2 BRIX1 STRN4 NDUFAB1 JARID2 ARID3B MAGEA12 TM2D1 NAGS ICAM1 CIAPIN1 SMG7 ATP6V0C NAA50
RNF126 ZNF10 RASGEF1C BRD7 TGOLN2 ZFPM1 AKIRIN1 GOLGA7 DNTTIP1 BDNF PIP4P1 CHGB AOC2 OTUD3

Decreased expression (1206):
AP1M2, CENPM, CRYAB, CLPTM1L, TPM1, CPA4, PDXK, REXO2, TMSB4X, TAGLN, ATP5MC1, TFDP1, NDUFAF8, CENPX, FSTL3, HSPB1, PDLIM1, NT5DC2, LOXL1, ID1, NF2, CCDC167, UQCC2, GSTM4, SYNGR1,
HCFC1R1, PCLO, TPI1, ATOX1, TNNI3, LAYN, STMN1, LRRC20, HNRNPD, MYL6, MAGED1, PDZD2, PAFAH1B3, PACSIN3, MXRA8, NAP1L4, SDF2L1, POLA2, ECHS1, DGCR6L, MYL9, NME4, METRN, RRM2, IDH2,
BCL7C, OBSL1, SIVA1, FIS1, TBCD, PTOV1, TMEM160, CLDN4, DHRS2, HDLBP, PCLAF, MRPL14, AKR7A2, CNN1, SSC4D, C19orf33, TMEM37, CLU, GAMT, SLC33A2, TRAP1, CAV1, GALK1, MYEOV, DNPH1,
NDUFA13, A1BG, DDTL, NREP, PDLIM7, GSDMD, GUK1, ANXA6, RNASEH2C, LSM7, MYL2, MMP24, CSDC2, MYBL2, ASL, HYAL2, MICOS10, ANXA8L1, CCDC85B, OAZ1, PIKFYVE, TSPO, CCDC80, CALB2, KRT75,
QPRT, ANAPC15, RABAC1, E2F1, CARHSP1, FIBCD1, TXNRD2, ALDH3B1, MRPS11, CAVIN1, KRT80, APOBEC3B, PHPT1, THY1, MAGED4B, FADS2, GLIPR2, F2R, PPP1R14B, CKB, LAGE3, FAM20C, AHNAK2, CNN3, TIMP3,
GINS2, MICALL1, FDFT1, SUMO2, CAPNS1, NES, PRPF8, AP2M1, EDN2, NAA38, GSN, CD151, C1orf53, CBX2, NME3, USP5, TRAPPC1, FRMD6, SCD, TAX1BP3, TSTD1, DCXR, TCF19, CCT7, TUBA3C,
SERPINE1, MTHFD1, STEAP3, MGST3, ARF5, WFS1, CYB5A, MCAM, TIMM13, SAC3D1, RPS3, DBNL, ABHD12, C1QTNF2, ARL2, TNNT2, SRMS, CKAP4, POLD2, NDUFA11, NCF2, FHL2, RHOBTB3, PDLIM2, TMEM106C,
EEF1A2, FXYD6-FXYD2, NDN, MINDY4, LINC02762, P3H3, PINK1, MICOS13, FZD2, MVP, KRT8, P4HA2, GADD45B, NTHL1, MIMS2, RNF187, PLCXD1, UNC13D, PARVB, TK1, C1orf198, NCAPH2, ARL4C, HAPLN1, KRTAP2-3,
FOXS1, GAS6, DAG1, TMEM14A, UROS, EVL, DIPK1B, ASAH1, ANXA10, HSD17B8, BEX3, TNNT1, SFXN3, URGCP-MRPS24, MARCKSL1, PSMC3, SLC25A10, COMMD4, TMEM45A, ANXA11, COMTD1, OLFML3, DDAH2, TEDC2, SDK1,
TMEM14C, SPARC, JUND, ROMO1, CDK4, ERG28, C1QL1, SH3D19, DCTN2, METTL26, UQCRC1, MTG1, AMIGO2, HSPB8, CXCL14, PFDN1, SNRNP25, ERI3, HAGHL, BMP4, ZNF395, MYH9, VPS72, C22orf39, CDK5,
LOC112694756, ANXA2, IL18, GLB1, ID3, TNS3, PHLDB2, SDC1, CALR, HRCT1, ZNHIT1, RAB15, CHST12, SMAD6, MAB21L4, PLOD1, CAMK1, MDK, LAMTOR4, TMEM238, NRM, PTMA, VEGFB, PRDX2, RRAS,
APEH, PRDX1, PCBP4, CISD3, ENO2, FKBP1A, ECH1, CKLF, WNT5B, MFGE8, IRS1, NPM3, COL1A1, CIRBP, NIPSNAP1, RASSF7, SLC27A5, CRELD2, DPYSL3, MXD3, LRPAP1, NDUFA3, MRPL12, SLC25A1, DCBLD1,
TAGLN2, ARPC1B, POLD1, ACKR3, UBAC1, SLC6A4, TGFB2, BIK, LARP6, TCP11L1, AKIP1, LIMS2, DYSF, CTXN1, MPV17, CLIC3, NDUFS7, FSTL1, PTRHD1, MZT2A, CCNE1, NDUFS6, BOK, B4GALNT4, BABAM2,
MUSK, ROGDI, CSE1L, AGTRAP, VKORC1, TUBB, MVD, COX14, PLCD3, AP2A1, ENO1, PCBD1, SCO2, ADGRB2, CDC45, TMEM179B, S100A2, CSTB, APLP1, SERPINB6, CA12, SCRN2, B9D1, AOX1, DHCR7,
EPHB2, SVIP, IMPA2, THOC6, GALE, CCDC9B, CENPV, MVB12A, ABHD14A-ACY1, GPRC5A, SMIM29, GXYLT2, CRTAP, CCNI, ATP5PF, TSPAN4, MIEF2, HDAC5, RTN4R, CNPY4, SNF8, NAT14, PTK7, C19orf81, ARSI,
PALLD, NECAB3, IMPDH2, ATP5MF, UCP2, PSMD3, TLN2, CERCAM, COPZ2, PAQR4, GPAA1, FSD1, MAP4K2, SRD5A1, LIMK2, ADA, MGMT, MOV10, BORCS8, TRIM58, RNF103-CHMP3, MCM7, UQCRQ, DEPP1, DEF8,
ARVCF, BCAR1, UQCR11, NDUFS2, ADORA2B, MAPKAPK3, RAB7B, JOSD2, PNKD, COL16A1, TUBG1, MMACHC, RNPEP, BAIAP2, SOAT2, RNF138, PTGES2, TIMP2, TEX264, BABAM1, TMEM258, DKK3, ACOT7, PLEKHJ1, TMEM256,
NUDT14, MPST, UNKL, PLCB3, TUBA4A, TAF6, CREB3L1, NDRG3, ST6GALNAC5, TTF2, MIEN1, TPGS1, LOXL4, DNAJC30, MRPL23, ARPC1A, LGALS3BP, LPCAT1, EIF6, CYTH3, TGM2, SPEG, ACTG1, LMCD1, RPS28,
LGALS1, NENF, PNKP, FIBP, C5orf46, TCF25, CALU, PSMG4, MAP2K2, SAMM50, EXT1, AK5, ARF3, IL31RA, CD70, YWHAQ, SYTL3, REX1BD, BRD3OS, CCL26, GLI2, NEK6, FUCA2, TEAD2, IGSF9,
NIT2, CSDE1, CHCHD6, CPNE2, LMNA, GSTK1, SAMD4A, COX8A, TMEM109, AGAP3, KDELR3, RAB26, OST4, ANXA1, PSMC5, CDA, PPDPF, TMEM141, NUDT8, BIN1, ITGAE, KANK2, HMOX2, HOMER3, EHD2,
FAM229B, TBCB, UQCRC2, FBXL15, TIGD5, IFI27L2, SALL2, LRIG1, ZDHHC12, PGRMC2, ATAD3A, STX10, EEF1D, CTSL, LPCAT4, CTSH, SIL1, MOB3B, FBXO2, MARVELD1, THEM6, SLC2A4RG, ANTKMT, HSPA1A, PGP,
FTL, TWF2, MCM5, DCTPP1, PFKM, EDARADD, POMGNT2, ZSCAN2, POLR2F, TTLL12, SLC25A23, LAMA5, ANKRD9, MPRIP, SPTB, RIPOR2, UXT, MSRB2, SLC29A1, PRPF6, SMCO4, NDUFB7, CNFN, ADAMTS12, LMF2,
VOPP1, TGM1, CHAMP1, RCOR3, SCARA3, LBX2, MCM4, PFKL, MYCBP2, ZNF404, YIF1A, S100A9, JADE1, NAGLU, DHCR24, EPB41L3, SEMA3B, RUNX2, JPT1, GSTZ1, MCM3, GP6, NPPC, TRAF7, RBFA,
SELENON, NEDD8, SDSL, NDUFV3, ACO1, YWHAH, FKBP1C, RIMS3, EIF2AK1, TMEM9, TREX1, S100A6, ITPKA, DYNLL2, MTURN, NUBP2, PRPF19, PKN1, CYBC1, TCF7L1, AP1S1, AHNAK, CDKN2C, CENPB, DNMT1,
EMC10, B4GALT7, SDC2, KIFC2, PARK7, HDDC2, L1CAM, PIH1D1, SDC3, SF3B5, COMMD9, ITSN1, ERBB2, KCNJ3, RPUSD3, COA1, TNS1, CCDC24, PNMA6A, NDUFB2, POLR2L, PTP4A3, NCAPG, MZT2B, NMT2,
TUBGCP2, OGDHL, VPS26B, PLK2, TBC1D1, NAXE, SNTA1, DUT, SREBF2, RAP2B, MMP23B, CDCA7L, OGFOD3, DNASE1, ENHO, COX6B1, SHC2, MYRF, AKR1B1, FLNC, PDPN, PXMP4, IFI27L1, RHOBTB1, FAAP20,
CPA5, STAB1, PKMYT1, RBM3, TTYH2, ACAP1, RTL8C, MPG, WNT11, FANCA, FN3KRP, FJX1, RABL6, GPS1, TRPC4AP, QDPR, ANO2, TRAPPC9, JMJD7-PLA2G4B, CERK, CCNY, DNAJC1, SLC2A8, DPM3, DTNB,
TCEAL2, KIF17, PGK1, LEPROT, POLR2J, LMBR1, SAMD1, SLX1B, PRR5, TMED4, SEC14L1, P3H1, ABLIM1, RBFOX2, NDUFV1, PFKP, HYAL3, MCRS1, ANKRD2, KCNN4, LRFN3, ITM2C, ARHGEF17, TPST2, INPPL1,
WDR62, ELAVL1, SH3BP5, TMPRSS5, TNRC6B, NAGA, MYH10, BOP1, DPYSL5, TMEM25, DOK7, AK1, KANK1, MRPS10, CDR2L, HINT2, ADCK2, CHLSN, MAP3K20, ST13, POLR2I, ARHGEF40, FHOD1, PCSK1N, S100A10,
LACTB, FOXP1, ATRAID, CUTA, MTUS1, SRR, TRMT2A, HERC2, RASSF4, GIT1, AP4M1, KIF20B, GNA12, SEC61A1, ITGB5, BIRC7, PRMT2, KRT33B, PPP1R13L, CCND1, CALM2, VAMP5, DIPK1A, PLAC8, SLC29A4,
HDHD5, SHMT1, SHISA5, PPIE, SHOC1, AVEN, SEPTIN3, CARS2, GABARAP, PNPLA6, KRT15, CADM4, GALNT17, GLS2, FGF1, HADH, MMP2, PKD1L2, FGD1, MAPK8IP1, JPH3, AP2S1, TMEM255A, SERINC2, CENPN,
PCBP2, KLHL22, PXMP2, B4GAT1, TRIP6, ASPSCR1, TIMM8B, LPCAT3, POLE, TGFBI, ZNF428, HOOK2, NR2F6, KLK6, SYCE1L, POC1A, OVOL2, SDF2, GIPC1, STUB1, APH1B, CLCC1, FDPS, TXNDC5, DTX2,
RAB31, MCCC2, FAM50A, GPC4, CTIF, SNX17, ESYT1, PIANP, MRPS14, MGLL, FTSJ1, ZCCHC24, JTB, NDUFA9, DCHS2, TUFM, ARPIN-AP3S2, MAVS, ATP5MC2, CACFD1, SNRPN, DISP2, MANEAL, ANKRD13A, RASA4B,
ZHX3, ANKRD39, THOP1, PDGFRB, CDC6, DOCK2, RMND5B, JUN, SCFD2, ITGB4, BTBD2, NDUFB8, UACA, E2F2, GPR137, SLC12A4, SLC29A2, DBN1, RFC2, UNC45A, CHURC1-FNTB, OSBPL10, SURF1, TIMM10B, PGAM4,
KTN1, SEPTIN6, LDLRAD4, GPD1L, DNAJB2, FLOT2, GNB2, SYTL2, GNAZ, FEN1, SOX4, ACAP3, NDST1, SYNPO, DSCC1, SLC66A2, MBOAT7, SCCPDH, GABRA5, SOX12, EHMT2, RUNX1, CXXC5, HEMK1, NFATC2IP,
DUSP3, RIPOR1, MRAS, TPGS2, TXNL4A, ALPL, ACTR1A, ADD3, HNRNPDL, TMEM271, COPS6, FUZ, KRT14, DCBLD2, CTDSPL, VPS28, ABHD14A, TP73, MIB2, COL18A1, KATNB1, ADI1, GNPDA1, MN1, MAPKAP1,
IGFBP6, CD81, LIN7B, WFDC3, APBB1, COL4A2, LRRC45, PLCG1, STIMATE, MED25, CRYBG2, SSH2, PLAT, FRMD5, ALPK2, PRNP, SLPI, MOGS, POFUT1, TRIM6-TRIM34, FOXO6, JUP, GDPD5, MEX3A, GAS2L1,
RBMS3, PCOLCE, PCIF1, NPLOC4, TMEM250, ASAP3, RUSC1, GNG4, TMEM219, PDIA4, ALPP, EIF5AL1, SEPTIN5, RPS12, PCYT2, SEM1, HNRNPM, NFIX, TLN1, DNPEP, GNB1, CADM3, NADK, TBC1D7, FUOM,
INTS1, RNASEH1, SPC25, CD320, MRPL40, RAB11FIP4, TRAPPC6A, DTD1, EPB41L1, FARP1, BRAT1, HMX2, SLC38A10, GAPDH, UBE2L6, NUP210, PAPSS1, CCHCR1, DDB1, GSG1, D2HGDH, ZXDC, BCKDK, MRPS34, MED16,
NHP2, AFG3L2, ATP5ME, KLC3, APOLD1, KLHDC3, CFL2, PTPRF, PHF19, RARRES2, SNX21, SNRNP200, FADD, TXN2, YBX2, DERA, NTPCR, NOP9, CALD1, HENMT1, PXYLP1, JPT2, DVL1, SSU72, EIF2S3,
ISOC2, ARRB2, EEPD1, HAPLN3, CTF1, CHST14, STRA6, CMTM3, GNPTAB, WNT3A, SMAD7, LIMS1, HAUS4, PLEKHO1, TEDC1, MPP7, NDUFS8, BRI3BP, EEFSEC, PMVK, KCNMA1, KRT34, MSMO1, CALM3, SYNJ2,
RGS12, NBEAL2, RTN4RL2, C11orf24, AMPH, CASP6, PPM1J, BUD23, ATP5MC3, DENND10, MTHFD2L, ASIC1, BLVRB, C1QTNF12, DNAJC9, DTYMK, SDR39U1, LZTS1, VPS51, AHSA1, ATP9B, CCDC88B, CNPY3, MAPK12, POLR2E,
SUPT16H, ADRA1B, HDGFL2, NDUFB10, RPS5, EIF4EBP2, ZBTB25, SOD1, NANOS3, DECR2, HEXD, PLEKHG4B, GAREM2, DMAC1, SPPL2A, INSIG1, SIPA1, TLCD2, ZFHX4, ACCS, COL8A1, CLTB, SFXN2, KDM1A, C12orf75,
CUL4B, SPATC1L, MELK, ACLY, TMEM98, ARPC4-TTLL3, LCTL, LSM4, MTCH1, ELP6, EIF3C, RPL28, PKIB, NIN, DSN1, CHTF18, DDX19A, CLTA, TENM2, KHDC1L, HACD1, STYXL1, DCHS1, EML3, GOPC,
RGMA, TUB, KATNAL1, ADCY7, PPP2R1A, CENPI, MFAP2, LYPD1, GPR176, YIF1B, LYPD6, TMEM161A, HMGCS1, SMYD3, ADGRD1, PSORS1C1, FKBP4, TRIP10, PLCE1, PDGFC, HPS6, GLYCTK, EFNA4, SLBP, TRAK1,
L3HYPDH, PHLDB1, MMAB, GLI4, RECK, FASN, C15orf40, RTRAF, CAMK1D, PSMB5, MAP3K7CL, PPP2R2C, C1orf21, RAMP2, G6PC3, CCDC3, IRGQ, TUBGCP3, CBX1, PTPRA, ZNF32, IFT22, BNIP3L, CDT1, ZNF467,
PALM, CHAF1A, SPIRE2, CUEDC1, SNX8, TUBA1B, EXOSC5, CTNNBIP1, RABGGTA, BRK1, SELENOH, PSMD4, RPS27L, ECI2, S100A4, SLC4A11, NCAPD3, CDIP1, TUFT1, ARRB1, GPX3, SCRN1, ABHD16A, SYT17, SLC25A35,
GALNT2, ALDH1B1, FANCG, NME6, ACACA, ATL3, SLC25A26, ATXN10, FDX2, SPATA12, KIAA0930, KPNB1, VMA21, TRPM2, ITGBL1, ZDHHC24, COX5B, FKBP1B, EPDR1, PCED1A, ACOD1, DHFR, ARHGEF10L, RBM15B, HEXA,
TMEM132A, CYB561D2, MBOAT2, FNDC10, TGFBR3L, MRPL11

Gene set: AC-76-JB92_10uM
Dose=10uM, Aurora-A (ARK1) Kinase Inhibitors;Heat Shock Protein 27 (hsp27) Inhibitors;TNF-alpha Release Inhibitors;MAPKAP-K2 (MK2) Inhibitors targeting AURKA, MAPKAPK5, MAPKAPK2 (Novartis, 16119021)
Link: https://pubchem.ncbi.nlm.nih.gov/compound/16119021
